CPC014 MCF7 24H-hy-10344-10.0
Homo sapiens, Enrichr library LINCS L1000 Chem Pert

Set type: genes differentially expressed after treatment with a drug or compound
Resource: https://clue.io/

Up-regulated or higher (75):
CSK, ZXDB, CRIPT, ENSA, EAF2, EXD3, RAD50, NR4A3, ZWINT, COCH, INVS, PRG4, DDX17, CACNA1G, EBP, ERO1B, AKAP13, NOX4, GYG2, MRPL15, PPFIBP1, CNOT6, ARSD, PTPRO, FBXO9,
POU5F1P4, FERMT2, ATXN1, PRR14, TALDO1, HMOX1, LDLRAP1, ETV2, DTX2, NCK1, GGCX, HTR5A, ZNF629, GNL3L, KLHL26, KCND2, CBLL1, CLEC4A, PSMA7, OR1D2, KCNN4, CLU, H2BC8, CEP68, MGRN1,
ATN1, ANK1, FRS2, GABBR2, DDB2, ACO2, TANC2, ALDH4A1, DST, MIA2, LSM14A, MUSK, COPZ1, GOLGA2, DPT, ZNF821, TAX1BP3, TCF20, MSX1, EI24, ADGRE5, NVL, GAR1, CTTN, CASP10

Down-regulated or lower (46):
ABHD2, ACTB, ADRB3, ALDH6A1, AMZ2, APC2, ARHGAP25, ASB4, BNC2, CACFD1, CACNA1I, CACNA2D1, CENPM, CEP135, CFLAR, CHMP6, CIB2, CNTLN, COL8A2, COX7C, DAXX, DDOST, DDX19A, DHRS11, DNPH1,
DYRK1B, EIF4E2, EXOSC5, FBXW7, FKBP4, GATA3, GPX7, HROB, MBNL2, MYL9, NUSAP1, RPS6KA1, SNCA, SOCS2, STAT5B, TFDP1, TIMM17B, TMEM258, TPM1, WASHC3, WDR26
